Organism: Rattus norvegicus
Source: Enrichr library DrugMatrix
Set type: genes differentially expressed in rat or human cells and tissues after a compound
Resource: https://ntp.niehs.nih.gov/drugmatrix/

Up-regulated or higher (312):
Polr2i, Plau, Cyp51, Eif2s1, Enpep, Optn, Apoe, Pttg1ip, Csde1, Nit1, Acadm, Serp1, Timm23, Cyp3a18, Nedd8, Aifm1, Acadl, Stag1, Cpq, Larp4b, Ssna1, Gdi2, Bckdhb, Slc17a5, Ppa1,
Crym, Odc1, Ugt2b15, Slc25a33, Cd302, Mtarc2, Pex19, Eif5, Grpel1, Prodh1, Stap2, Npc2, Selenop, Azgp1, Fmo5, Rraga, Dpys, Hp, Tcp1, Snrnp25, Ipo7, Nherf1, Tm4sf4, Eci3, Fbxw5,
Grhpr, Slc25a10, Prkag1, Tst, Rps10, Nrbp2, Pbld1, Ehhadh, Hoga1, Cpn1, Rbm8a, Nr0b2, Jagn1, Acox1, Baat, Ppm1b, Cpt1a, Col18a1, Lamp1, Mrpl17, Acsl1, Mgat1, Sdf2l1, Nr1h3, Myd88,
Khk, Hspa8, Mbl1, Enpp2, Plg, Slc25a4, Acaa2, Slc27a2, Prkd3, Gclm, Rpl18, Cyp2c6, Fbxo21, Mcee, Ostf1, Xirp1, Ythdf3, Mxd4, Immt, Top1, Tor1a, Ccdc47, Mat1a, Hacl1, Timm13,
Timm8a1, Slc2a2, Mrpl18, Ubl4a, Glul, Tram1, F5, Dnaja2, Lamtor4, Anp32a, Pck1, Pgrmc1, Tmbim6, Cox7a2l, Ahcy, Acsl4, Acads, Gls2, Iah1, Comt, Rpl6, Kansl1l, Pxmp4, Ppp1cc, Rbm25l1,
Map2k5, Desi2, Glyatl2, Gda, Slc7a9, Nit2, Stard10, Slc25a20, Sephs2, Abhd14b, Ndel1, Osbpl9, Copb2, Msmo1, Sds, Dsp, Decr1, Slc37a4, Aldh3a2, Mgmt, Ces1c, Rpsa, Ppif, Hsd17b2, Erlin1,
Lrp3, Hspe1, Nupr1, Pah, G6pd, Bsg, Tprg1l, Sdc2, Gpr21, Bri3, Idi1, C18h18orf32, Amigo3, Pold4, Rcl1, Selenbp1, Fh, Stat2, Ak3, Gpat4, Amacr, Bkgd, Psma4, Atp5pb, Herpud1,
Gc, Ugp2, Mpst, Cyp2e1, Mgst1, Pdia3, Cyp2c11, Cfi, Pnp, Retsat, Acadvl, Hspb8, Rnd2, RT1-Da, Ankrd46, Tsku, Nr1i2, Csad, Gstm1, Gsta3, Tmem14c, Mfsd2a, Creg1, Sar1b, Cuta, Mcrip2,
Rdh16, Hrg, Swi5, Tmem126a, Stbd1, Cops9, Sult1e1, Uqcrc2, Slc38a3, Hmgcr, Ca3, Nme3, Igfbp3, Inmt, Cp, Xylb, Ces1e, Rpp14, Tmem176a, Lcat, Klf15, Macrod1, Smim14, Pde2a, Bola1,
Tat, Furin, G0s2, Atp6v1h, Cyb5a, Isca2, Uox, Vtn, Dcxr, Selenow, Orm1, Ptgr1, Hpn, Gnpnat1, Cyp1a2, Gys2, Tmed7, Alb, Slc25a3, Tmt1a, Fcgrt, Acp2, C4bpa, Cldn3, Adh1c,
C8b, Mrnip, Cideb, Alas1, Lamtor2, Acaa1b, Atp6v1c1, Ctdsp1, Psmd6, C17h6orf62-ps1, Eef2, Prdx4, Usp2, Pfkfb1, Pnpt1, Hikeshi, Tmed2, C9, Fmo1, Ephx1, Slc7a7, Cyp3a23-3a1, Adra2b, Wfdc2, Serpina10,
Arf5, Cyp7a1, Tfrc, Ftcd, Npm1, Stip1, Unc5a, Hand1, Hprt1, Psmb3, Mtarc1, Gsta2, Tmem218, Zfp354a, Itpa, Esd, Pcp4l1, Cpb2, Fth1, Spcs3, Vps29, Urah, Canx, Gemin6, Sod1,
Ung, Isoc2b, Dhrs1, P4hb, Psme1, Angel2, Eif4a1, Tp53i13, Ppp1ca, Pon1, Aspg

Down-regulated or lower (288):
A2m, Aadac, Aadat, Abcb11, Acly, Acss2, Adora3, Adtrp, Akr1a1, Akr1d1, Aldh6a1, Amfr, Ang, Ankrd13c, Anpep, Aox1, Apcs, Apoa1, Apoa2, Apoa5, Apoc1, Apoo, Arap1, Arhgef19, Atp5f1a,
Atp5f1c, Atp5mc1, Atp5mc2, Atp5mc3, Atp5po, Avpr1a, Bmal1, C1s, C2, C3, C5l1, Calm2, Capn15, Carhsp1, Cavin3, Ccdc126, Ccl6, Cd14, Cd74, Cdc50a, Cdh1, Cdo1, Cept1, CES5, Chka,
Chmp5, Chst10, Clpx, Clta, Cmbl, Cops4, Cox7b, Crem, Crot, Csrp1, Cth, Cxcl12, Cxxc5, Cycs, Cyp2f4, Dab2ip, Dapk1, Ddc, Dhtkd1, Diaph1, Dnase1l3, Dnpep, Dpp4, Dram2, Ece1,
Echdc2, Ei24, Emc10, Enpp3, Ephx2, Etfb, Ethe1, F10, Fabp1, Fabp7, Fads1, Fads2, Fahd2a, Fam120a, Fasn, Fbp1, Fbxo9, Fcna, Fetub, Fgb, Fkbp11, G3bp2, Gars1, Gbe1, Gckr,
Ghdc, Gjb1, Gk, Glod5, Gne, Gnmt, Gucy1b2, H1f0, Hadh, Hao2, Havcr1, Helz2, Hhex, Hibadh, Hmga2, Hnrnpk, Hsd17b6, HSD3B, Hspa5, Ibsp, Icam1, Ier2, Inhbe, Insig2, Irf2bpl,
Itih3, Itih4, Ivd, Kank1, Kcna2, Kynu, Lcn2, Ldha, Ldhal1, Lhpp, Lipc, Litaf, LOC120101643, LOC120102456, LOC302085, Lypla1, Lypla2, Mag, Mal2, Maob, Marchf6, Me1, Mgat3, Mmp2, Mpc1,
Mrfap1, Mrpl15, Mrpl16, Mrpl41, Mrps35, Mrps5, Ncl-ps1, Ndufb10, Ndufb5, Ninj1, Nipsnap3a, Nlgn2, Nme2, Nos2, Notch2, Nptxr, Nr1h4, Nrep, Nudt4, Os9, Osgin1, Pabir1, Pacc1, Pcbp1, Pdia5,
Pecr, Pemt, Perp, Pgap6, Pgrmc2, Phb2, Pigr, Pkdcc, Pklr, Plbd1, Pmvk, Pnrc1, Popdc2, Ppdpf, Ppp1r3c, Prelid1, Prodh2, Prph, Psma5, Psmb10, Psmb4, Psmc2, Psmd2, Psme2, Pts,
Pxmp2, Rab11a, Rab38, Ran, Rarres2, Rbis, Rbp1, Rcbtb2, Rdh7, Reep6, RGD1561181, RGD1564906, Rida, Rnase4, Rpl10, Rpl12, Rpl23, Rpl29, Rpl32, Rpl39, Rps11, Rps15, Rps17, Rps20, Rps3a,
Rps8, Rrp7a, Scp2, Sdhb, Selenof, Serpina11, Serpina3c, Serpina3m, Serpina3n, Serpind1, Serping1, Sert1, Shfl, Sigmar1, Slc10a1, Slc16a1, Slc22a18, Slc25a30, Slc39a8, Slco2b1, Son, Sorbs1, Sparc, Spp2, Srd5a1,
Stac3, Stt3b, SULT1C1, Sult2a1, Tacr1, Taldo1, Tars1, Tbca, Tent2, Tgoln2, Timm10, Tmed9, Tmem11, Tmem135, Tmem205, Tnfrsf9, Tpt1, Trap1, Tubb4b, Txn1, Tyrobp, Ube2f, Ugdh, UGT1A6, Uqcrh,
Vdac3, Vegfa, Vkorc1, Vmp1, Vps51, Vrk3, Wbp2, Ybx3, Yipf1, Zfand6, Zfhx4, Zfp36l1, Znrf1

Set: N-Nitrosodiethylamine-34 mg/kg in Saline-Rat-Liver-3d
